Organism: Homo sapiens
Source: Enrichr library Table Mining of CRISPR Studies
Set type: hits from tables of published CRISPR screens

Genes (10):
- AHR (aryl hydrocarbon receptor)
- CPA3 (carboxypeptidase A3)
- GATA2 (GATA binding protein 2)
- HDC (histidine decarboxylase)
- MITF (melanocyte inducing transcription factor)
- NDST2 (N-deacetylase and N-sulfotransferase 2)
- PI3K
- PLA2G3 (phospholipase A2 group III)
- SRGN (serglycin)
- STAT5A (signal transducer and activator of transcription 5A)

Gene set: Mast important development examples selected, PMC5584128 (Table1)
Study: PMC5584128
